# CA-10-RU23_0.1uM

Organism: Homo sapiens
Source: Harmonizome dataset NIBR DRUG-seq U2OS MoA Box Gene Expression Profiles
Set type: drug perturbation
Association: gene-drug perturbation associations by differential expression of gene following drug perturbation
Measurement: gene expression by RNA-seq

Dose=0.1uM, Biphenylindanone A, GRM2 agonist;mgluR2 Positive Allosteric Modulator targeting GRM2 (Novartis, 9868580)

Increased expression (124):
APRT, THOC6, RPS16, VPS28, ECI1, COX5B, COX8A, CCT7, NDUFA11, OLFML3, ZNF90, RPL37A, POLR2L, NOL12, RPL28, POLR2I, VAPA, RPS15, MYL2, LSM7, PRAF2, MYL12B, C12orf57, PHPT1, SELENOW,
MFAP2, PGP, RPS18, SNRPB, MRPL37, PDXK, LGALS1, RPLP2, GNG5, BMP2, CDC123, SEC61A1, EIF5AL1, IGFBP1, PNPLA6, SNRPD2, RPS10-NUDT3, TERT, NDUFA3, SSR4, DMKN, PPDPF, NDUFA13, DAD1, MYL6B,
TBCB, MBNL3, APEH, FAAP20, HMGA1, MSRB1, TRAPPC2L, MCM4, PFN1, CISD1, DYNLRB1, AXL, FAU, AGTRAP, FTL, NONO, RABGGTA, RNF145, PTHLH, CORO1C, BCAR1, BCL7C, BLVRB, UBE2Z, NDUFB10,
GNA11, CIB1, SSNA1, PLEC, RRAGA, RPL35A, THOC1, ZNRD2, GSTP1, CDC20, IMPDH2, AKT1S1, PRRX2, TMEM214, TIMP1, HYAL2, EIF3G, SMARCD2, SNX8, MARCKSL1, HSD17B11, FKBP2, TNNT1, RPS5, ORMDL2,
PCOLCE, SERP1, OST4, PLAC8, P2RX4, ECHS1, CBX7, SYTL1, RPL15, PPAN-P2RY11, XRCC1, TRMT112, CENPA, FPGT-TNNI3K, ORMDL1, CHCHD5, RPL41, HSD17B10, TNFRSF1A, TNIP1, UBE2V1, PRPF8, ATOX1, GET3

Decreased expression (237):
JPT2, ACTG1, RPL3, CDK4, MGAT5, RPL34, UBL4A, UBAP2, RSL24D1, POC1A, TPM1, RPS23, CHMP1B, RPS20, KRT10, S100A10, TARDBP, SNRPC, CLPTM1L, HNRNPAB, XAGE1A, TPT1, FSTL1, RPL4, KCMF1,
PARK7, RBM3, STMN1, RAB34, EIF1, NBEAL1, RCAN3, CALM2, RPL12, LSM1, MTCH1, RPS17, DCTN3, KLF6, PCLAF, HRNR, EIF3I, RAN, DNPEP, MMP2, NAPG, ETFA, RPS8, CNDP2, TM2D2,
MAGEA3, ACAP3, HEXD, PRAME, PGK1, PSPC1, PI4K2A, DNAJC19, CRELD2, RTF2, COA4, GTF2A2, CFH, RAP1B, COX7A2, TAF9, LRRC37B, ARPC2, NPEPPS, HNRNPD, MAGEA6, AP3M1, RPS27A, VPS72, ARMH3,
FYTTD1, MRGBP, RPL6, RPL27, AP1B1, MRFAP1, ADAR, ADGRB2, RPS6, HLA-B, GPM6A, MTHFD2, CAP1, NME1-NME2, NDRG1, ELMO3, DDX5, RPL9, EIF3L, CCNY, PSMD9, NCOA4, PABPC1, VKORC1L1, NUCB2,
MAGEF1, USP9X, XRCC6, SF3A1, PPP1R8, EIF2S1, KTN1, MRPS7, CWC25, CDK11B, SH3BGRL3, LPIN2, SEC11A, SYNCRIP, USP34, FHOD1, UFD1, NOL4L, MYRF, UBE2L6, HOXC13, STAT2, ELAVL1, NHSL2, DCTPP1,
LDOC1, DNAJC5, ATG3, RPL5, DYNLL1, USP39, DKK3, AACS, AP1G1, AHCY, PCNX4, LDHA, NIT1, MAGEA1, TRIR, UBXN2B, RPS4X, SEC13, ST13, SAP30L, NPM1, PABPC4, PPP2CB, HNRNPA2B1, RAMACL,
RPL7, RPS26, BNIP2, NAA50, ZBTB5, EBNA1BP2, LAMTOR5, PHKB, PCBP1, GSPT1, PITPNA, PPM1M, EIF4G2, DNAAF5, DESI2, OGFRL1, SMIM10L1, GOLGA4, DNAJB6, NFKBIA, FAR1, SDF2L1, SLC2A3, SPAG7, PDIA3,
TXLNA, SRXN1, TMX2, TAOK1, C19orf12, CCDC51, RAB5A, EIF3J, TUBA1B, ATP6V0C, RTKN2, EEF1A1, ATP5PB, AFG3L2, PYM1, HINT1, SRSF9, SND1, ITGAE, SEPTIN3, ZC3H7B, SMIM12, CACTIN, NME4, CHCHD1,
ZNF16, POFUT2, PON2, SMUG1, BRD8, HNRNPA1, CHCHD2, GINS4, FTH1, RNF34, ACAD8, TMSB4X, USP1, RPS13, CCZ1B, MRPL13, C1orf122, NFATC3, CCDC97, MKNK2, KCTD21, BRD7, TSHZ3, MPC1, EEF1E1,
LMCD1, DDIAS, PTRH2, MPND, CCNK, DDX1, MRNIP, CHORDC1, MPLKIP, TFRC, PSMB1, REEP5

Link: https://pubchem.ncbi.nlm.nih.gov/compound/9868580
